vitexin-4588
Homo sapiens, Harmonizome dataset CMAP Signatures of Differentially Expressed Genes for Small Molecules

Set type: small molecule perturbation
Association: gene-small molecule associations by differential expression of gene following small molecule perturbation
Measurement: gene expression by microarray

Increased expression (99):
- CD1C (CD1c molecule)
- LOC729164
- UTP18 (UTP18 small subunit processome component)
- MAPK8IP1 (mitogen-activated protein kinase 8 interacting protein 1)
- FRMD8 (FERM domain containing 8)
- PLCG1 (phospholipase C gamma 1)
- CAMKMT (calmodulin-lysine N-methyltransferase)
- OR12D2 (olfactory receptor family 12 subfamily D member 2)
- PPARA (peroxisome proliferator activated receptor alpha)
- BEGAIN (brain enriched guanylate kinase associated)
- CCDC40 (coiled-coil domain 40 molecular ruler complex subunit)
- MMP11 (matrix metallopeptidase 11)
- CWF19L1 (CWF19 like cell cycle control factor 1)
- SC5D (sterol-C5-desaturase)
- ZNF549 (zinc finger protein 549)
- SPRR2B (small proline rich protein 2B)
- MARK2 (microtubule affinity regulating kinase 2)
- LAIR2 (leukocyte associated immunoglobulin like receptor 2)
- UGT2B15 (UDP glucuronosyltransferase family 2 member B15)
- ENTPD1 (ectonucleoside triphosphate diphosphohydrolase 1)
- ACSM3 (acyl-CoA synthetase medium chain family member 3)
- NCBP1 (nuclear cap binding protein subunit 1)
- MET (MET proto-oncogene, receptor tyrosine kinase)
- IL5RA (interleukin 5 receptor subunit alpha)
- PATZ1 (POZ/BTB and AT hook containing zinc finger 1)
- PHC3 (polyhomeotic homolog 3)
- ADGRG1 (adhesion G protein-coupled receptor G1)
- ZNF268 (zinc finger protein 268)
- DMPK (DM1 protein kinase)
- ATN1 (atrophin 1)
- MSC (musculin)
- CDH1 (cadherin 1)
- CFP (complement factor properdin)
- CTRC (chymotrypsin C)
- ZNF286A (zinc finger protein 286A)
- ARMC6 (armadillo repeat containing 6)
- KCNS1 (potassium voltage-gated channel modifier subfamily S member 1)
- GPR17 (G protein-coupled receptor 17)
- WSB1 (WD repeat and SOCS box containing 1)
- RHCE (Rh blood group CcEe antigens)
- SLC30A5 (solute carrier family 30 member 5)
- OMD (osteomodulin)
- C22orf31 (chromosome 22 open reading frame 31)
- UTRN (utrophin)
- PBX2 (PBX homeobox 2)
- COL6A1 (collagen type VI alpha 1 chain)
- ADRB1 (adrenoceptor beta 1)
- ADAM2 (ADAM metallopeptidase domain 2)
- MC1R (melanocortin 1 receptor)
- MBL2 (mannose binding lectin 2)
- FRS2 (fibroblast growth factor receptor substrate 2)
- TSNAXIP1 (translin associated factor X interacting protein 1)
- DPF1 (double PHD fingers 1)
- C8orf44 (chromosome 8 putative open reading frame 44)
- MELTF (melanotransferrin)
- SCN11A (sodium voltage-gated channel alpha subunit 11)
- ACOT11 (acyl-CoA thioesterase 11)
- GPNMB (glycoprotein nmb)
- AHNAK (AHNAK nucleoprotein)
- VCAN (versican)
- HESX1 (HESX homeobox 1)
- EPHB1 (EPH receptor B1)
- CD74 (CD74 molecule)
- IGHG1 (immunoglobulin heavy constant gamma 1 (G1m marker))
- FCER1G (Fc epsilon receptor Ig)
- TMPRSS15 (transmembrane serine protease 15)
- PIP5K1A (phosphatidylinositol-4-phosphate 5-kinase type 1 alpha)
- ADGRA2 (adhesion G protein-coupled receptor A2)
- TP63 (tumor protein p63)
- SOX15 (SRY-box transcription factor 15)
- APOC1 (apolipoprotein C1)
- MUC3A (mucin 3A, cell surface associated)
- TRIM2 (tripartite motif containing 2)
- MINDY3 (MINDY lysine 48 deubiquitinase 3)
- RFXAP (regulatory factor X associated protein)
- PHF2 (PHD finger protein 2)
- ITPR3 (inositol 1,4,5-trisphosphate receptor type 3)
- PCOTH (prostate and testis expressed opposite C1QTNF9B and MIPEP)
- NPRL2 (NPR2 like, GATOR1 complex subunit)
- SLC17A2 (solute carrier family 17 member 2)
- HEMK1 (HemK methyltransferase 1, mitochondrial release factors N(5)-glutamine)
- RNF6 (ring finger protein 6)
- P2RX7 (purinergic receptor P2X 7)
- CREM (cAMP responsive element modulator)
- ATP2C2 (ATPase secretory pathway Ca2+ transporting 2)
- DOCK6 (dedicator of cytokinesis 6)
- ADCY9 (adenylate cyclase 9)
- TCP10L3 (t-complex 10 like 3 (pseudogene))
- BMP10 (bone morphogenetic protein 10)
- GNG7 (G protein subunit gamma 7)
- DUX1 (double homeobox 1)
- COL1A1 (collagen type I alpha 1 chain)
- RBFOX2 (RNA binding fox-1 homolog 2)
- PITX1 (paired like homeodomain 1)
- ZZEF1 (zinc finger ZZ-type and EF-hand domain containing 1)
- GLS2 (glutaminase 2)
- MR1 (major histocompatibility complex, class I-related)
- POU1F1 (POU class 1 homeobox 1)
- SPSB3 (splA/ryanodine receptor domain and SOCS box containing 3)

Decreased expression (96):
ADGRG2, ATAD5, ATP1A3, BBS7, BNC1, CAND2, CASZ1, CDK3, CDON, CEL, CEP112, CHST8, CLCA1, CLDN11, CMKLR2, CYP27B1, CYP39A1, CYP7B1, DDX54, DFFB, DMTN, DTX2, DUSP8, DUSP9, EDAR,
EDIL3, EPHA4, FA2H, FAM120C, FAM53B, FARP2, FBXO2, FCGR2A, FGGY, GALNT14, GPATCH2, GPATCH3, GPRIN2, GRB7, HDAC11, HOOK1, IL17RB, IPPK, KLHL36, KLK5, LAMC3, LDAF1, LHPP, LMNB1, LOC100286895,
LOC100287590, LRP3, LSM14B, MAGEH1, MAP3K3, MDFI, MPP3, MTERF4, MTMR6, MYLIP, NAG18, NME5, OLFML3, P2RY6, PDE6B, PDK4, PDZD2, PIP5K1C, PITPNM1, PLAC8, PRICKLE3, PRPH, RAB36, RNF126P1, SAMSN1,
SAYSD1, SLC5A2, SNRPN, ST6GALNAC2, STX17, SYNGR3, SYNPO, TAOK1, TBXAS1, TRMT2A, TUBA3C, USP5, VGF, XPNPEP3, YOD1, ZC3H12A, ZNF253, ZNF254, ZNF442, ZNF747, ZNF821
